Organism: Homo sapiens
Source: Enrichr library RNA-Seq Disease Gene and Drug Signatures from GEO
Set type: genes differentially expressed between conditions of a GEO RNA-seq study
Resource: http://www.ncbi.nlm.nih.gov/geo/

Up-regulated or higher (496):
C11orf58, YOD1, ZKSCAN1, DAZAP2, CDKN1B, SURF4, DSC2, PRPF19, GLG1, H1-2, SON, ARID1A, PIK3C2A, RPL8, MEGF8, EFCAB14, TPH2, PIGK, LARS2, REEP3, CKAP4, M6PR, SESN2, RLF, RBM39,
NUP188, MDK, RPLP1, ASCC3, CHTOP, TNRC6A, RPL13, OBI1, PDIA3, VIM, CTNND1, GADD45B, DSC3, NOP58, HSPA5, NOTCH2, IGF2R, GADD45A, GCN1, ZFP36L1, IER2, MFN2, TMED7, NBPF19, NBPF12,
RPL31, TMEM43, UBR5, TGOLN2, ANKRD52, FYCO1, ANAPC1, MOB1A, MAGT1, PFKFB3, CADM1, SEC31A, FLNA, CDK2AP1, IFRD1, TMED10, SRSF3, LGALS3BP, HSP90B1, ARMCX3, H4C14, RBM4, ALDOA, SELENON, TPR,
FOS, HSPA8, RPL5, ASPH, SZRD1, MTRNR2L8, TRA2B, H2AC19, RP11-2C24, NRBP1, HIF1A, RPL9, MYSM1, SQSTM1, TMEM123, BCLAF1, GAPDH, WNK1, RRBP1, WAC, LAMB1, COX6A1, ENO1, EWSR1, SCAF8,
BAZ1A, ATF3, GBF1, GIGYF2, RPN2, HSP90AB1, NXF1, AC010970, HEG1, EMC10, AHNAK, TMED9, ZEB1, GEMIN5, PPP2R2A, TXNDC12, DKC1, RPS8, YME1L1, HLA-C, SRRT, FKRP, CLPTM1, RPL23, FAF2,
PCDH9, SAMHD1, HPRT1, TXNDC5, PIEZO1, KMT2D, LAMC1, ASH1L, USP9X, PLOD2, HYOU1, ID4, ST13, RPS6, HERC2P9, AP2M1, ZNF507, ACTN4, SCARB2, MTOR, PTTG1IP, TXNIP, PRKCSH, AEN, RPL18A,
RPS2, POLR1A, MDM2, PCNT, TNPO1, PABPC4, APLP2, PITRM1, RPS24, AMD1, KMT2A, CPSF1, RAB3GAP1, TSPYL2, RIOK3, TUBB4B, ID3, ZNF271P, ATR, PTPRU, HADHA, BSG, FBN2, MED12, CALR,
HSPA1B, LRPPRC, HS2ST1, LRPAP1, EGR1, RCN1, CCDC86, HEXIM1, PPP1R15A, DNTTIP2, ITGB1, COLGALT1, RPL24, BAZ2A, BRPF3, RPL12, DYRK2, PNRC1, H4C15, APMAP, HSPA1A, GNL2, BPTF, FKBP1A, TPP1,
COL4A2, ZNF146, LMAN2, TOP2A, RHOQ, TMEM59, ID2, NUDT21, CKB, RP11-10O17, CLNS1A, SRSF2, SLC16A1, KDM6B, TAF1, ATP6AP1, MCL1, SAFB2, EEF2, AGRN, PDIA6, CDV3, YWHAZ, ANKHD1, CENPE,
RPS5, KMT2C, CHD2, FASN, NOP14, INSIG1, MYCBP2, MDN1, EIF4G1, MKNK2, POLE3, PGAM1, CYB5R3, WDR43, FBXL3, RPL10A, CCNL1, POLG, JAK1, DLG5, RAF1, SSR2, HERC2, SULF2, SET,
EIF4A1, GATA2, PRPF8, FAT1, CLTC, RPS2P5, RNF40, EMC1, ZHX1, DHRS2, ACIN1, PTPRF, ANXA5, GLB1, CSNK1D, ZNF92, RPLP0, CAPN2, RPS12, RRP12, YBX1, DNAH17, FTL, DDOST, KLF10,
DYNC1H1, TTPAL, UTP14A, CHD7, ZNF207, LMNB1, TOB2, SGPL1, STK40, EIF4A2, DSG2, OXSR1, P4HB, VCL, FBXO21, HSP90AA1, FAM53C, ATP6AP2, RAC1, PICALM, PPP6R3, BRD2, CHD3, CREBBP, AKAP8L,
OGT, ECE1, PLK2, TAB2, MANF, DTL, U2AF2, NOMO1, MLEC, RPL36A, FTH1, FGFR3, TNFRSF10B, GLYR1, CUX1, PTPRS, RPN1, FUBP1, CAD, CCT3, NEO1, CD63, SNRNP200, NUP210, UBE3B,
PPP1R10, ATP13A1, IPO4, DAG1, SERPINH1, JUND, HLA-B, HM13, CYCS, ADAM9, UBR4, NUP160, TSC2, RSL1D1, RPL41, WDFY1, TMEM245, OSTM1, KTN1, ABCF2, EEF1G, RPS27L, SEC23A, HSPA9, PHIP,
MT-CYB, INO80, EIF3D, ARL6IP1, FOSB, JUN, CASC3, GANAB, CLK1, PPT1, KIAA0319L, MTRNR2L6, PLAGL2, TRAPPC8, KDM3A, SYMPK, B2M, HADHB, RSRC2, ERP44, DLGAP5, MBNL1, IKBIP, EIF4G2, BRD8,
UGGT1, TFRC, BTBD2, IQGAP1, CCAR1, SIRT1, DPY19L1, CSNK1A1, CD276, SUPT6H, GRN, KLF6, LAMP2, C6orf120, KPNA2, BTG2, SF3B3, STT3A, P4HA1, TOB1, EXT1, IARS2, TLN1, MTRNR2L12, PHF10,
USP24, TRIM37, COL2A1, BRD4, PPM1D, PCDH10, SERP1, STAG1, SFXN1, HLA-A, WBP11, KCTD2, MTRNR2L1, ADAMTS1, KDM6A, SRP68, TMCO1, MYH9, NUP62, PDIA4, PSAP, PAM, NMD3, SRSF6, DNAJA1,
UBE2E3, HUWE1, RPL27, DCP1A, HMMR, RPRD2, FAM120A, SRSF7, MT-ND1, EXT2, CTNNB1, H2AC6, MT-CO3, NPC1, NOMO2, PTGFRN, HNRNPF, PPIB, UBA1, ITM2C, TRRAP, G3BP2, NAP1L1, NOMO3, H4C8,
NBPF14, CTR9, QKI, GNAS, BHLHE40, RAP1B, TNRC18, MAP1LC3B, PLK1, SFPQ, NOP2, NCAPD2, SLC3A2, RPL6, BNIP3L, DHX9, EIF4A3, KDELR2, ATF4, SRCAP, PUM1, CDH2, FLII, ZNF638, TUBB2A,
GALNT2, CBX6, CDKN1A, SLC30A1, DNMT1, NID1, RPL37, UPF1, NBPF10, GOLIM4, CHUK, MT-ND5, UBC, SPTAN1, NBPF20, RPLP2, MIF, RPS17, H1-0, GALNT7, USP36

Down-regulated or lower (496):
ABCB10, ABI2, ABLIM1, ACSL3, ACTB, ACTG1, ACTR2, ACVR2B, ADD2, ADIPOR1, AFDN, AGO2, AKAP12, AKT1, AKT3, ALDH3A2, ALYREF, AMMECR1, AMOT, AMOTL1, ANAPC5, ANP32A, ANP32B, ANP32E, AP2B1,
ARCN1, ARF1, ARHGDIA, ARIH2, ARNT, ARPC3, ARPP19, ASNS, ATF7IP, ATP13A3, ATP2A2, ATP5F1B, ATP6V0E2, ATPAF1, BAG6, BANF1, BAP1, BASP1, BAZ1B, BBX, BECN1, BEX3, BRCA1, BTBD1, BUB1,
BUB3, BZW1, CACUL1, CALM2, CALM3, CALU, CAND1, CANX, CAP1, CAPZB, CAST, CBL, CBX1, CBX3, CBX5, CCDC14, CCDC50, CCNA2, CCND2, CCNL2, CCT2, CCT5, CCT7, CDC25A, CDC25B,
CDC27, CDC37, CELF1, CERS6, CFL1, CHD4, CIRBP, CLCN3, CMTM6, CNBP, CNOT8, CNOT9, COX7A2L, CPSF6, CSDE1, CSE1L, CSTF3, CTBP1, CTPS1, CUL4B, DBN1, DCP2, DDAH1, DDI2, DDX1,
DDX17, DDX21, DDX3X, DDX5, DDX6, DENND6A, DHFR, DHX15, DICER1, DLAT, DLG3, DNAJC5, DPYSL5, DSTN, DYNC1LI2, E2F1, EEF1A1, EIF1AX, EIF2AK1, EIF2AK2, EIF2S1, EIF2S3, EIF3A, EIF3B, EIF3C,
EIF4B, EIF4G3, EIF4H, EIF5, EIF5A, ELOVL5, ELOVL6, ENAH, ENO2, ENSA, EPB41, EPB41L5, ERC1, ERH, ETF1, FADS1, FAM168B, FAM199X, FAM8A1, FANCI, FHL1, FYTTD1, G3BP1, GATAD2A, GDI1,
GIT1, GLO1, GLUD1, GMFB, GMPS, GNB1, GNL3, GPI, GTF2IP4, H2AZ1, H2AZ2, H3-3A, HACD3, HADH, HAPSTR1, HDAC1, HDDC2, HDGF, HDLBP, HIGD1A, HINT1, HK1, HLTF, HMGA1, HMGB2,
HMGN2, HNRNPA1, HNRNPA2B1, HNRNPA3, HNRNPAB, HNRNPC, HNRNPD, HNRNPDL, HNRNPH1, HNRNPH3, HNRNPK, HNRNPL, HNRNPM, HNRNPR, HNRNPUL1, IARS1, IDS, ILF3, IPO9, IQCB1, IREB2, IRS4, JUP, KBTBD2, KCTD12,
KDELR1, KDM1A, KHDRBS1, KHSRP, KIF1C, KIF2A, KPNB1, LANCL1, LARP1, LARP4B, LCP1, LDHA, LDHB, LENG8, LIN28B, LMBR1, LPGAT1, LRATD2, LRRC58, LSM12, LSM14A, LSM14B, LTAP1, MACROH2A1, MAD2L1,
MAP4K4, MAPK1IP1L, MAPKAP1, MAPRE2, MARCKS, MARCKSL1, MAT2A, MAT2B, MATR3, MAVS, MAZ, MCM2, MCM3, MCM6, MID1, MKI67, MLLT11, MOSPD1, MOV10, MSH2, MSH6, MSI2, MT-ATP6, MT-CO2, MT-ND2,
MT-ND4, MTATP6P1, MTHFD2, MTR, MTX3, MYO1D, MZT1, NACA, NAE1, NCAPG2, NCBP2, NEMP1, NHP2, NLGN2, NOLC1, NONO, NPM1, NRAS, NSD2, NT5C3B, NUCKS1, NUCLEOLIN, NUFIP2, NUP43, ODC1,
OGA, OLA1, PA2G4, PAICS, PAK2, PANK3, PAPOLA, PARK7, PARP1, PCBP2, PCNA, PCNP, PDCD4, PEBP1, PERP, PFN1, PHF6, PHF8, PIP5K1A, PKM, PKN1, PLCXD1, PNISR, PNMA2, PNMA8A,
POLR2A, POLR2D, PPIA, PPP1CC, PPP2CA, PPP2R1A, PPP2R5D, PPP5C, PRDX1, PRDX3, PRDX6, PRELID1, PRKAR1A, PRKCA, PRPF4, PRPS1, PRRC2A, PRRC2B, PRRC2C, PSAT1, PSIP1, PSMA1, PSMB2, PSMD12, PTBP1,
PTGES3, PTMA, PTP4A2, PTPN11, RAB10, RAB14, RAB6A, RAB7A, RABL6, RAD23A, RAD50, RAD54L2, RADX, RANBP1, RANBP2, RAP1A, RBBP4, RBBP7, RBFOX2, RBMX, RCC1, RCC2, RFX5, RGPD6, RHEB,
RHOA, RIF1, RIMOC1, RNF167, RNPS1, RO60, RPL11, RPL13A, RPL15, RPL3, RPL7L1, RPS18, RPS23, RPS3A, RPSA, RRM1, RRM2, RRP1B, RTN3, RUVBL1, RYBP, SAE1, SAMD4B, SAR1A, SCD,
SCML1, SCP2, SEH1L, SELENOI, SELENOP, SENP2, SERBP1, SERTAD2, SESN3, SKA2, SKP1, SLC20A1, SLC25A11, SLC25A36, SLC25A6, SLC2A3, SLC35A5, SLC38A1, SLC44A2, SLFN11, SLIT2, SMARCA5, SMARCB1, SMC1A, SMC4,
SNRNP70, SNRPA1, SNRPB, SNRPD1, SNRPD3, SNX27, SOD1, SOX11, SOX4, SPCS3, SPEN, SRP14, SRP9, SRPK1, SRRM1, SRSF1, SRSF9, SSB, SSRP1, SSX2IP, STAU1, STMN1, STRAP, SUCO, SUGP2,
SUMO1, SUPT16H, TAF15, TARBP1, TARDBP, TARS1, TBC1D1, TBCA, TCAF1, TCF20, TCOF1, TFDP1, THAP12, TIMELESS, TMBIM6, TMED2, TMEM106C, TMEM167A, TMPO, TOMM20, TOMM70, TOP2B, TOPBP1, TPI1, TPM3,
TPM4, TPX2, TRIM2, TRIM33, TSC22D3, TSPAN3, TTC3, TUBA1A, TUBA1B, TUBB, TUBG1, TXNRD1, TYMS, U2SURP, UBA2, UBAP2L, UBB, UBE2D3, UBE2E1, UBE2G2, UBE2K, UBE2M, UBE3C, UBTD2, UCHL1,
UHRF1, UQCRC2, UQCRFS1, USP22, VDAC1, VMA21, WASF3, WASH5P, WDR45B, XPO1, XPOT, XRCC5, XRCC6, YAP1, YARS1, YTHDC2, YWHAE, YWHAQ, ZC3H13, ZNF121, ZNF24

Gene list: MOV10 HEK293F knockdown GSE50499
Study: GSE50499
